Nfe2l1 KO mouse GSE867 sample 893
Mus musculus, Enrichr library Gene Perturbations from GEO

Study: GSE867
Set type: genes differentially expressed after knockdown, knockout, mutation or overexpression of the named gene
Resource: http://www.ncbi.nlm.nih.gov/geo/

Up-regulated or higher (377):
Lmo4, S100a8, Mxd4, Arfgap2, Ube2r2, Rpl37, Ezh2, Chil3, Wbp1l, Mbnl1, Fth1, Tyrobp, Pla2g12a, Eid1, Mef2d, Itm2c, Slc25a39, Cox7c, Lamp1, Slc25a4, Stmn1, Scd2, C1qb, Chd4, Acsl5,
Abracl, Eif3m, Atp5c1-ps, Top1, Zfpm1, Hspe1, Cyp4v3, Pnp, Hnrnpm, Ahcyl1, Arpc3, P2rx4, Chchd3, C1qc, Slc3a2, Hck, Uqcrb, Rps11, Basp1, Rnf11, Igkc, Brox, Tmod3, Ifitm3, Igkv4-70,
Mgst1, Hif1a, Ccnl2, Igkv4-59, Hspa9, Spata13, Zfp36l1, Ifi30, Ranbp1, Igkv4-74, Atp6v1b2, Mapk6, Igkv4-91, Dnajc7, H2bc4, Cnot1, Cd47, Rasa3, Hat1, Actr3, Vbp1, Macf1, Tra2b, Acly, Actg1,
Acaa2, Larp1, Tceal9, S100a9, Snx4, Actr2, AF251705, Selenot, Polr2a, Tmem230, Prkar1a, Rtn4, Isoc1, Itgb1, Tgtp1, Elane, Cbfb, Evi2a, Txnl4a, Tgfbi, Ear2, GM19558, Mpeg1, Igkv12-46, Pum2,
Tuba1a, Hsp90ab1, Aco2, Gnas, Pcbp2, Uimc1, Tle3, Ddx17, Sat1, Mark2, Ifitm6, Laptm5, Tln1, Eef1a1, Ppp1r21, Rassf5, Cpt1a, Btf3, Txn1, Srp9, Rnasek, Glmp, Srrt, Cytip, Gng5,
Laptm4a, Psma3, Cd72, Tmsb4x, Il10rb, Anp32b, Qdpr, Hdgf, Ndfip1, Jak1, Actn1, Mia2, Uba5, Mpo, Coro1a, AW112010, Prpf8, Atp5mk, Tpt1, Pttg1ip, Zfand5, Nckap1, Psmd1, Ces2g, Gatm,
Timp3, Akirin2, Xpo7, Pgk1, Tab2, Stmp1, Ppp1cc, Smc4, Gorasp2, Eif2s3x, Ltf, Ywhaz, Cmip, Apbb1ip, BC037034, Pdia3, Cyfip1, Hspd1, Ahnak, H2-L, Klk1b22, Dnajc8, Eif1, Blnk, Slmap,
Myh9, Ppia, Ly6a, Srsf11, Ski, Pglyrp1, Gm11847, Cadm1, Plec, Arl2bp, Ctss, Rhoa, Wipf1, Cox6a1, Akr1a1, Parp2, Rbbp4, Surf4, Plk4, Gm10845, Gsto1, Ybx1, Clca1, Tpm4, Serinc3,
Rbbp7, Manf, Snx9, Anxa11, Ly86, Reep5, Zmiz2, S100a6, Rsrp1, Mrpl18, Cdv3, Trim27, Calm2, Sem1, Sun2, Fam107b, Dync1h1, H2-K1, Serp1, Skap2, Flii, Mylk, Dazap2, Lims1, App,
F11r, Cd53, Tubb3, Psme3, Hdlbp, Arpc2, Gas5, LOC674800, Ank1, Clptm1l, Gp1bb, Ap3b1, Creld2, Rab11b, Rpn2, Gsk3a, Dynll1, Uqcrc2, Iglc2, Cd9, Cyb5r4, Mtpn, H2-Aa, Cog6, Il1b,
Irf8, H2ax, Psme3ip1, Ywhah, Arln, Rpl23a, Gnai2, Ybx3, Pcna, Atp6v1d, Jund, Myadm, Igkv4-58, Mthfs, Lcn2, Vcam1, Npy, Hnrnpa2b1, Igha, Igkv6-15, Ptpn1, Ctbp1, Ccl21a, Ubb, Nomo1,
Psma6, Igkv4-72, Plac8, Nek7, Cox17, Cul3, Ywhag, Pabpc1, Cyb5a, H2az2, Ctdsp2, Ran, Hspa5, Hp, Csnk1a1, Pltp, Gypa, Lgmn, H2-D1, Srsf6, Anxa1, Ptk2b, B2m, Svil, Rnf10,
Oga, Npm1, S100a11, Hnrnpd, Epn1, Igkv4-68, Ptma, Ngp, Set, Fcf1, Hsp90b1, Hmgn2-ps1, U2af2, Prtn3, Itm2b, Rgs2, Rmnd5a, Lcp2, Tubb5, Snx3, Dstn, Naa60, Prm1, Lilrb4b, Lst1,
Capza1, Nudt3, Gbp3, Snu13, Msrb1, Ptpn22, Abcg1, Apobec1, Tmed10, Cavin2, Rpl37a, Sh3bgrl, Anxa5, Atp6v0c, Rps15a, Camp, Rps6, Pdcd4, Snrpg, Smoc2, Wfdc21, Gltp, Itgb2, C4a, Cd74,
Ywhaq, Spic, Slc66a3, Dip2b, Ewsr1, Ddx39b, Srsf2, Iqgap1, Jchain, AU020206, Rab18, G3bp1, Cdt1, Matr3, Becn1, Jarid2, Itgax, Lilrb4a, Ifi203, Sptbn1, Txndc16, Atp5f1a, Arl6ip1, Eif3j1, H3f3b,
H2-Q7, Ly6c1

Down-regulated or lower (223):
Sesn1, Fkbp8, Eno1b, Ighg, Prss2, Rps28, Mtv43, Crip1, Rpl10a, AI506816, Ndufa11, Gm6570, GM19286, Ca2, Anapc5, Try10, Rps3, Puf60, Alad, Hmbs, Gm11353, Ddit4, Aass, Nop56, Cd79b,
Nme3, Ctsz, Nop53, Clic1, Rpl27a-ps4, Rarres2, Cd19, Ighv1-54, Atox1, Ly6e, Cox5b, Lyl1, Rpl18, Nfe2l2, Urod, Eef1d, Tmem160, Rpl19, Ms4a1, H2-Ab1, Gps1, Serpina1c, Thy1, Fcer2a, Mir142hg,
Bpgm, Coch, Mrpl23, Cst3, Ighv1-74, Snrnp25, Uqcrh, Rps17, Ndufb9, Atp5f1e, Rpl41, Rhd, Rps27rt, Rack1, Rps2, Ptprcap, Grcc10, Apoe, D17H6S56E-5, Shisa5, Vps28, Slc4a1, Ighg1, Ifi27l2a, Cel,
Emp1, Rpl21, Ftl1-ps2, Lgals1, Rplp1, Hk1, Idh3g, Psmb9, Polr2g, Cd79a, Rpl36a, Cd5l, Cela1, Arhgap45, Gm15772, Ltb, Mfge8, Fxyd5, Rpsa-ps10, Atp5po, H2-DMb1, Uqcr10, Rpl3, Mrpl51, Dscaml1,
Atf4, Aurkaip1, Atp5if1, Igk-V1, Cct7, Rps7, Rps26, Rpl27a, Ndufs2, Ighg2b, Rpl28, Marco, Uqcr11, Rps19, Pgls, Hint1, Eif3k, Cd8b1, Clta, Eif3g, Rpl7, Alas2, Psmb10, Eif3d, Lsm4,
Npc2, Cela2a, Psmb8, Psme2, H2-K2, Cox7a2, Use1, Nhp2, Cox7a2l, Rplp0, Stbd1, Ctsc, Cct5, Glrx3, Serpina1e, Igkj1, Micos10, Rps27a, Eif3c, Igkv1-117, Psmd4, Park7, Rps16-ps2, LOC544903, Rps3a1,
H3f3a, Eno3, Rpl34, Serpina1b, Igkv16-104, Hba-a1, Bud31, Ctsd, Aldoa, Mrpl24, Rpl13, Snx5, Psmc3, Rps24, Nucleolin, Ctrb1, Arhgdia, Snrpd2, Rpl8, Elob, Ergic3, Fcna, Rpl7a, Gdpd3, Rac2,
Cfp, Pomp, Rps5, Ndufa5, Ly6d, Chmp2a, Cd8a, Rps10, Nsa2, Erdr1x, Hbb-b1, Hspa8, Try5, Psmb6, Hmox1, H2ac6, Emg1, Rabac1, Hbb-b2, Ctsa, Tspo, LOC381765, Igk, Mrps24, Clu,
Amy2a4, Tomm7, Esd, LOC100043921, Tmem234, C3, Rps18-ps6, Eif4a2, Lyz2, Amy2a5, Hba-a2, Nedd8, Rpl6, Ighg3, Adck1, Dnaaf10, Alb, LOC433053, Cxcl13, Rps23, Mrpl12, Dgka, Rpl36
